BIN3
Homo sapiens, CM4AI KOLF21J CRISPRi Gene Perturbation Atlas, Harmonizome

Up-regulated genes (219):
FDXACB1 CCN3 PTGDR2 VAV1 LHX1 ITPKA XIRP2 ADAMTSL2 ZNF214 MRC2 PHF7 TF PRR19 TXNRD1 PCDHA1 COL11A2 LIPC C2orf78 HCST SEC14L5 ARSI SAMD5 ZNF92 CSF1R PLA2G2C
TFAP2D COPE PTPRQ TMPRSS11F PRRT1B SIAH3 CNNM2 SH2D5 ABCA10 SLC30A10 C10orf105 HSP90AB1 OVOL3 ROPN1L TCIM NXPE2 NDRG1 ROPN1B ATP6V1F P2RY8 RAG1 RXRG UGT2A1 HEATR9 CMTM6
IDI2 ARL6IP6 PLEK2 MMP9 TTLL13 KDM4C NDP OR10G4 TSTD1 COX7A1 MMP12 FAM81B PNMA8B ZC3H12D GATA4 RAD51C VSTM1 DES LRRC55 OR56B2 ZNF491 CSMD3 PLAAT2 NRN1 MGAM2
DUXB PARG ABCC9 LY6G6C TMPRSS3 HYCC1 RFXANK ATAD3C IER5L GPR26 KIRREL2 CTF1 HLF ATP6V1B2 MEIOSIN ARHGDIB NIPAL4 IL17B LRRC10B SMIM35 ANKRD33 IL12B APOC1 C7orf57 SP2
MSX1 C1QTNF9B SOX21 GALP KLHL1 TBCK PHF24 CMC1 SACK1A MAPK15 PROCR ZNF704 PROKR1 ATPSCKMT TBC1D3L JSRP1 ZNF709 CFP GPRC5A MAGEB1 EIF3CL GPHA2 FBXO36 SPAG8 PROP1
IER2 SULT6B1 SLC2A5 HSD11B1 GALNT5 SLC52A1 MYO3B PFN4 ADNP2 PNMA8C TRAPPC3L PLGLB1 PTH1R SZT2 COL5A1 CPHXL2 B3GNT6 TSLIG3A LZTS2 DERPC FCRL5 ODF1 SDS ULBP3 ZC3H13
CPLX4 FAM167B PSG3 AMBP PRSS53 SLC25A39 NDUFA3 DMRT2 ZNF106 XKR9 ITGB3 SYPL2 APOBEC3A OVCH2 PRSS55 HTR3B BCO1 EXOC3L1 MYEOV SFTPB BTK KCNA5 RNF103 SYF2 PSD
ZFYVE1 AUNIP RNASE12 ZAR1L OR14A2 CAGE1 FAM209A H2BW2 RNASE11 TRIM77 ATXN1L PLA1A FAM209B AIPL1 TESPA1 FNDC8 DHDH ATG16L2 SLC6A12 C6orf89 RBP3 MYPN ADRA1D OR6F1 RHCG
LNX2 GPR35 GOLGA8H OTUD6B STYXL2 S100A1 MTX1 PCDHGB1 WFDC6 LRRC31 CSH2 DYDC1 APOH PRR35 OR56A4 OLFML1 SNTN PNKP ACER1
